Organism: Homo sapiens
Source: Enrichr library LINCS L1000 Chem Pert
Set type: genes differentially expressed after treatment with a drug or compound
Resource: https://clue.io/

Up-regulated or higher (145):
- GADD45A (growth arrest and DNA damage inducible alpha)
- SPEN (spen family transcriptional repressor)
- ALDH7A1 (aldehyde dehydrogenase 7 family member A1)
- BFSP2 (beaded filament structural protein 2)
- VCAM1 (vascular cell adhesion molecule 1)
- GOLGA1 (golgin A1)
- IL22RA1 (interleukin 22 receptor subunit alpha 1)
- C1orf35 (chromosome 1 open reading frame 35)
- EMG1 (EMG1 N1-specific pseudouridine methyltransferase)
- CUL4B (cullin 4B)
- MLLT11 (MLLT11 transcription factor 7 cofactor)
- CCKBR (cholecystokinin B receptor)
- MFNG (MFNG O-fucosylpeptide 3-beta-N-acetylglucosaminyltransferase)
- APBA1 (amyloid beta precursor protein binding family A member 1)
- ZNF586 (zinc finger protein 586)
- CXCL5 (C-X-C motif chemokine ligand 5)
- RRAGA (Ras related GTP binding A)
- NPY (neuropeptide Y)
- APAF1 (apoptotic peptidase activating factor 1)
- CCDC144A (coiled-coil domain containing 144A)
- IDH3B (isocitrate dehydrogenase (NAD(+)) 3 non-catalytic subunit beta)
- GNAT1 (G protein subunit alpha transducin 1)
- CEP72 (centrosomal protein 72)
- TES (testin LIM domain protein)
- CHMP4A (charged multivesicular body protein 4A)
- MAP3K4 (mitogen-activated protein kinase kinase kinase 4)
- PRCP (prolylcarboxypeptidase)
- CPN2 (carboxypeptidase N subunit 2)
- NAXD (NAD(P)HX dehydratase)
- CCNA2 (cyclin A2)
- TEDC2 (tubulin epsilon and delta complex 2)
- CYP2R1 (cytochrome P450 family 2 subfamily R member 1)
- CA12 (carbonic anhydrase 12)
- CA5BP1 (carbonic anhydrase 5B pseudogene 1)
- RADX (RPA1 related single stranded DNA binding protein, X-linked)
- EDA (ectodysplasin A)
- PLS1 (plastin 1)
- PTPRC (protein tyrosine phosphatase receptor type C)
- DHRS7 (dehydrogenase/reductase 7)
- TMEM97 (transmembrane protein 97)
- BATF (basic leucine zipper ATF-like transcription factor)
- THAP12 (THAP domain containing 12)
- DNAH3 (dynein axonemal heavy chain 3)
- GNAQ (G protein subunit alpha q)
- CXCL3 (C-X-C motif chemokine ligand 3)
- CPNE6 (copine 6)
- H2AX (H2A.X variant histone)
- B9D2 (B9 domain containing 2)
- EIF4B (eukaryotic translation initiation factor 4B)
- ISOC1 (isochorismatase domain containing 1)
- FAH (fumarylacetoacetate hydrolase)
- ACKR4 (atypical chemokine receptor 4)
- F10 (coagulation factor X)
- C11orf71 (chromosome 11 open reading frame 71)
- BEST2 (bestrophin 2)
- CUL5 (cullin 5)
- BMP10 (bone morphogenetic protein 10)
- HES1 (hes family bHLH transcription factor 1)
- GOLGA2 (golgin A2)
- CLU (clusterin)
- CIB2 (calcium and integrin binding family member 2)
- CYP1A2 (cytochrome P450 family 1 subfamily A member 2)
- COL1A1 (collagen type I alpha 1 chain)
- CORO1A (coronin 1A)
- A2M (alpha-2-macroglobulin)
- AGRN (agrin)
- CYP51A1 (cytochrome P450 family 51 subfamily A member 1)
- AAK1 (AP2 associated kinase 1)
- HSPH1 (heat shock protein family H (Hsp110) member 1)
- FAM182B (family with sequence similarity 182 member B)
- RETREG2 (reticulophagy regulator family member 2)
- DOCK2 (dedicator of cytokinesis 2)
- CDK16 (cyclin dependent kinase 16)
- A4GALT (alpha 1,4-galactosyltransferase (P1PK blood group))
- MELK (maternal embryonic leucine zipper kinase)
- ASS1 (argininosuccinate synthase 1)
- ARHGAP28 (Rho GTPase activating protein 28)
- STX1A (syntaxin 1A)
- SLC14A2 (solute carrier family 14 member 2)
- PGM1 (phosphoglucomutase 1)
- EXOG (exo/endonuclease G)
- APOE (apolipoprotein E)
- TAF7L (TATA-box binding protein associated factor 7 like)
- HMOX2 (heme oxygenase 2)
- DCLK1 (doublecortin like kinase 1)
- ITGB4 (integrin subunit beta 4)
- ETAA1 (ETAA1 activator of ATR kinase)
- C2orf72 (chromosome 2 open reading frame 72)
- PAGR1 (PAXIP1 associated glutamate rich protein 1)
- MAGEB2 (MAGE family member B2)
- PRY (PTPN13 like Y-linked)
- CYP2C9 (cytochrome P450 family 2 subfamily C member 9)
- ARIH1 (ariadne RBR E3 ubiquitin protein ligase 1)
- ARL6IP4 (ARF like GTPase 6 interacting protein 4)
- CCNA1 (cyclin A1)
- ATP6V0A2 (ATPase H+ transporting V0 subunit a2)
- CHRDL1 (chordin like 1)
- GHR (growth hormone receptor)
- CLDN15 (claudin 15)
- ANGEL2 (angel homolog 2)
- AURKB (aurora kinase B)
- NPM1 (nucleophosmin 1)
- COPS7B (COP9 signalosome subunit 7B)
- CCDC59 (coiled-coil domain containing 59)
- KLHL20 (kelch like family member 20)
- PATJ (PATJ crumbs cell polarity complex component)
- COL4A3 (collagen type IV alpha 3 chain)
- GALR2 (galanin receptor 2)
- APOBEC3A (apolipoprotein B mRNA editing enzyme catalytic subunit 3A)
- DLGAP2 (DLG associated protein 2)
- CD164 (CD164 molecule)
- CDKN2A (cyclin dependent kinase inhibitor 2A)
- ZNF451 (zinc finger protein 451)
- AKR1C2 (aldo-keto reductase family 1 member C2)
- CRTAP (cartilage associated protein)
- IGHM (immunoglobulin heavy constant mu)
- DSG2 (desmoglein 2)
- CD44 (CD44 molecule (IN blood group))
- NCAPD2 (non-SMC condensin I complex subunit D2)
- DBR1 (debranching RNA lariats 1)
- RNH1 (ribonuclease/angiogenin inhibitor 1)
- AMDHD2 (amidohydrolase domain containing 2)
- FBXO24 (F-box protein 24)
- DHRS12 (dehydrogenase/reductase 12)
- GNB5 (G protein subunit beta 5)
- CRISP1 (cysteine rich secretory protein 1)
- ARFIP2 (ARF interacting protein 2)
- GYG2 (glycogenin 2)
- DNMT3L (DNA methyltransferase 3 like)
- CUL4A (cullin 4A)
- ACAA2 (acetyl-CoA acyltransferase 2)
- EPOR (erythropoietin receptor)
- ELP4 (elongator acetyltransferase complex subunit 4)
- XK (X-linked Kx blood group antigen, Kell and VPS13A binding protein)
- HTR5A (5-hydroxytryptamine receptor 5A)
- BHMT2 (betaine--homocysteine S-methyltransferase 2)
- DNTTIP2 (deoxynucleotidyltransferase terminal interacting protein 2)
- ABCG1 (ATP binding cassette subfamily G member 1)
- IL13RA1 (interleukin 13 receptor subunit alpha 1)
- FOSL2 (FOS like 2, AP-1 transcription factor subunit)
- COPS8 (COP9 signalosome subunit 8)
- ORC1 (origin recognition complex subunit 1)
- NPM3 (nucleophosmin/nucleoplasmin 3)
- LINC00588 (long independently transcribed non-coding RNA 588)
- NFATC3 (nuclear factor of activated T cells 3)

Down-regulated or lower (123):
ABHD2, ADCY1, AHNAK, AK2, AKR1C1, AKTIP, ALX3, ANKHD1, ANKRD12, AP1M2, APOBEC1, APOBEC3G, ARID4B, ARPC4, ASMT, ASMTL-AS1, ATXN1, ATXN7L1, B3GALT1, BAHCC1, BBIP1, BBS4, BHLHE40, BIN1, BLOC1S1,
BMP4, BMP7, BNC2, BUB1, C7, CAPZA2, CASKIN2, CASP3, CATSPERB, CCDC81, CCL22, CCNH, CD81, CDH10, CDHR1, CDX1, CEP43, CGGBP1, CHL1, CISD1, CLDN7, CLN3, CLN5, CLPP, CMAS,
CYP2A7P1, CYTH1, DAXX, DCAF6, DCAF7, DDX3X, DDX43, DEGS1, DENR, DHX9, DIP2C, DIPK1A, DMAC2L, DNAI2, DNAJC4, DVL2, EIF2AK1, ELF5, EMC7, EP300, ERAP1, FAM149B1, FASTK, FBXO11, FGA,
FHL2, FKBP1A, GHITM, GLE1, GNL3L, GNPDA1, H3C8, HILPDA, HOXA11, HRH3, HYOU1, IDUA, IFNA2, IL1A, IL4R, INO80B, JMJD6, JPT2, LINC01565, MST1R, MYCBP, NHLRC2, NMT1, NR3C1, NRCAM,
NTRK2, NUSAP1, OR7C1, PCM1, PDE4DIP, PHKB, PMS2P3, PRKAA2, PTPRF, RALGDS, RPL18, SGF29, SH3BP5, SHB, SMNDC1, STAT5B, TBC1D1, TBC1D31, TCFL5, TP53BP1, UBE2L6, XBP1, ZNF232

Gene set: CPC014 HCC515 6H-trichostatin a-10.0
